# AC-36-FB52_10uM

Organism: Homo sapiens
Source: Harmonizome dataset NIBR DRUG-seq U2OS MoA Box Gene Expression Profiles
Set type: drug perturbation
Association: gene-drug perturbation associations by differential expression of gene following drug perturbation
Measurement: gene expression by RNA-seq

Dose=10uM, (5R,8S)-7-[(2S)-2-[[(2S)-2-cyclohexyl-2-[[(2R)-1-propan-2-ylpiperidine-2-carbonyl]amino]acetyl]amino]-3,3-dimethylbutanoyl]-N-[(3S)-1-(cyclopropylamino)-1,2-dioxohexan-3-yl]-10,10-dimethyl-7-azadispiro[3.0.45.14]decane-8-carboxamide (Novartis, 25260326)

Increased expression (71):
EIF4EBP1, UPP1, TRIB3, NUPR1, DDIT4, ATF4, SQSTM1, PCK2, SLC1A5, ITM2C, CHAC1, FTL, FTH1, BLVRB, DDIT3, LARP6, CEBPB, HAX1, CCND2, UBC, SPRR2D, EIF1, PHGDH, MTHFD2, CEBPG,
SLC3A2, LONP1, INHBE, PYCR1, ECI1, GDF15, FKBP9, RACK1, SHMT2, PFDN2, MRPL13, FGF21, RBCK1, ASS1, RPS18, KCNG1, RPL19, RPL36, VGF, BEST1, NOP53, EEF1D, RPL15, MT2A, RPSA,
ASNS, SESN2, BEX2, SOAT1, MAFF, SUN3, CYP1A1, SLFN5, RPP21, CDC42EP1, RPL8, HMGA1, MAP1LC3B, EEF1A1, LURAP1L, JTB, NPM3, RPS19, KIFC3, TPT1, RPL3

Decreased expression (128):
CALR, CXCL14, MAGED1, TUBB4B, DHRS2, MYL6, JPT1, KRT17, SMIM29, MFAP2, CALM2, KRT75, UBE2C, TAGLN, MARCKSL1, EDN2, TPI1, PDXK, PDZD2, CAVIN1, REXO2, TPM1, BIRC5, PRDX1, VPS72,
HDGFL2, RRM2, CPA4, TUBA1B, KRT8, VCP, SDF2L1, POLR2L, PLIN3, FDFT1, RNF138, MVP, COL1A1, FZD2, TACC3, CCT7, FSCN1, LOC112694756, HSPB1, ZCCHC24, SPTB, ID1, EIF5AL1, NEDD8, CENPX,
TMSB4X, S100A2, ANXA2, MYL9, CCDC167, GLS2, TAGLN2, MRPL14, TUBB2A, GSN, SLC12A7, ATOX1, RAP2B, ID3, NES, ANXA6, CD151, FOXO6, LMNA, AP2M1, SMTN, SH3D19, ACOT7, UQCR10, SNRNP70,
HNRNPA2B1, BCAR1, WNT11, SPACA6, BMP4, NDUFA2, HYAL2, CCND3, CNN3, UBA1, CKB, THY1, POTEF, TK1, DTYMK, ARHGEF40, AP2S1, TARBP2, CLIC3, CALM1, EFNA4, DLGAP5, EPHB3, MVD, ARHGEF26,
C5orf46, HIGD2A, KLHL25, GNAI2, SYNPO, KIF2C, DNAJC8, NCAM1, IGFBP5, PDLIM1, AP1M2, PLOD1, GPC1, FOXP1, TGFBI, PGK1, SCX, HNRNPD, EIF2S1, RPS29, CCNB1, TUBA3C, PPP1R13L, RRP36, LDHA,
CDCA3, CENPM, NAP1L4

Link: https://pubchem.ncbi.nlm.nih.gov/compound/25260326
